Gene set: GSE131649 2 V 8 HEMIN HUMAN
Species: Homo sapiens
Database: Enrichr library RummaGEO DrugPerturbations 2025
Study: GSE131649
Set type: genes differentially expressed after treatment with a drug or compound
Resource: https://rummageo.com/

Up-regulated or higher (1256):
ZKSCAN8, FBXO30, LCA5, TP53TG3F, SEC24A, FNIP1, TMEM200B, DCP1A, SF3B4, SPAG9, CIRSR, ADPRHL1, PLA2G2A, RPAP1, JOSD2, BAG3, FAM53C, MBOAT7, TVP23C-CDRT4, AKR1C1, NKG7, NYAP1, TBC1D26, CDK2AP1, THAP2,
PALS1, PLAA, HECTD2, ZNF329, RPAP2, ATP6V0C, SMIM43, HBG2, STX1B, METTL4, WDR26, ZNF148, KCNQ3, SNRNP27, C1S, SYT12, RNF146, PSMD12, AKAP8L, MPZ, ANKRD17, AIM2, SPTA1, DIP2B, PLEKHM1,
TANC2, FBXO28, RAB30, NRSN1, ZC3HAV1, NQO1, FOSL2, EIF1AD, FASTKD5, FCHSD1, SBDS, ZNF579, EMSY, SPMIP3, TAF2, OR51L1, MED15, ANKHD1, QRICH1, BRD1, UBR2, NCAM2, CSTF3, BIRC2, SLC35B3,
TEX29, VPS53, RBM48, ALS2, PIAS3, RNF43, ATXN7, CADM1, ZNF136, WHAMM, CEP97, CREM, ZFP91, MCM5, BLOC1S3, PLPP3, NAT8, PVRIG, UBFD1, NCKAP1, UTP20, HBA1, PSMD2, DSCAM, REL,
SCAF1, LRRC27, HBA2, SIK3, KDM5A, SHTN1, EMC3, PSMD6, RLIM, TXN2, INTS2, PIK3R3, RAD50, DHRS9, RMC1, TXNL1, SAT2, PDLIM4, LSMEM1, AFF1, RP9, WDR20, PSMD14, ZNF761, MIER2,
TNFRSF9, CSF3, ARID4B, SLC7A11, TP53INP2, RC3H1, CCDC40, TP53BP1, ALLC, MBD4, PPP2R2A, ERCC4, TJAP1, EED, ZCCHC10, PANK3, ZNF808, CCR3, CASP10, NPLOC4, LRP12, UBR4, SECISBP2L, SPMAP2L, ARK2N,
SDE2, ZBTB1, PSG8, POLR2A, KEL, ATP6V1A, KDM7A, IGHMBP2, NANOS3, CWC22, OTUD7B, VWA7, CDK12, LIMA1, KHDC1, RSBN1, PFN2, SYNRG, EFHB, ZNF888, CUL5, ZNF28, GPNMB, TJP1, ARID5B,
FUBP1, CPEB2, MPHOSPH8, BCL9L, TULP2, CRYZ, HFE, WBP11, MMP14, ARID3B, PRKRIP1, ZNF212, FAM222B, USP9X, PGBD1, LTO1, RAB11FIP2, YOD1, DDX52, H3C7, RAPGEF4, CPEB4, MPHOSPH10, ZNF335, SAMD8,
ZNF184, TBC1D23, FBXO21, ARRDC3, CDK8, PIR, SOX2, RSF1, ZNF484, ZBTB21, CYB5R4, ZNF776, CDC27, IGF2R, PRRC2B, TPRX2, SLC25A45, TCEAL7, CCDC7, SMC4, HCFC2, ZNF436, ELOF1, AKR1C2, SLC25A53,
SEC24C, BCL11B, BIN1, IL1A, WASHC4, TREML4, DCUN1D3, CNOT4, PHLDA1, SSH2, PAPSS2, DUSP16, RNF213, DUSP14, AGO3, RAD23A, NFAT5, UFL1, PLA2G4C, TFG, POFUT2, GPC1, CLCF1, HR, NPC1,
UBE3A, MYL11, SEC31A, GMEB1, NCOA3, EPC1, ZNF430, TOPORS, ARL5B, EPS15L1, ZBTB43, UBN1, GMNN, ANAPC10, SERTAD1, UBXN7, PTGES2, CYP19A1, MBLAC1, UBR3, CBL, FGF23, GGNBP2, PRPF39, EPS8,
PITHD1, CSRNP1, PRDX1, ZNF432, ATOSA, ZDHHC17, PCYT1A, ZBTB6, ABCB8, HAPSTR1, ZFAND5, RLF, PROC, ZNF260, PSMC2, ZNF451, PMAIP1, PPP1R11, PSG4, B4GALNT1, SLC25A25, UFM1, SMC5, ATM, G2E3,
PPID, DNAJC2, DUSP8, SART1, IL6R, SMCHD1, ZFR, C19orf47, ZSWIM8, MYSM1, ATP6V0A1, TRAF1, ZNF655, YPEL3, COPB1, ABHD4, PSMB6, TNPO1, GDI1, ANKRD52, C21orf91, ABRAXAS2, ZRANB1, GPN2, PLEKHM3,
GCLC, PHF20L1, ADCY5, C2CD3, KIF13B, NLRP1, GARRE1, TAB2, PEA15, PPP1R15B, MIER1, PHIP, ATP11B, EYA3, NBR1, ZFP37, GNGT1, ARHGAP42, POLK, SCAF11, KCNK3, CCAR1, SPATA2, IKZF5, ZNF24,
EFCAB7, CCNK, FAM168B, ZC2HC1B, RNF25, TSPYL4, BRD8, PCDHGA1, AMBRA1, LPXN, TBC1D10B, ZNF160, AKIRIN2, TULP3, MKLN1, DNAJB4, UBE2O, ABCC5, ZNF92, PHC3, GLMN, OR2AE1, DMXL1, NFKBIB, PHACTR4,
ZNF304, CATSPER4, THAP9, ZIC3, ANKRD49, KIF5B, SYMPK, UBQLN1, MLH3, PDLIM5, ZBTB17, KCNN4, ARHGAP5, NR0B1, RPRD2, RCHY1, NSD3, KYAT1, FHIP1A, TMF1, ZSCAN20, CASC3, GBP2, DUSP3, GTPBP1,
ZRSR2, SLC9A1, PPY, CLDND2, NRCAM, RAB7B, PPP1R12A, DYNC1H1, RANBP2, KRR1, HSPB8, ZNF383, ANKRD13C, GOLGA3, GFER, RFX3, HGS, APOLD1, CDC73, DCAF10, BFSP1, GNG4, SLC3A2, SFXN5, NES,
PRPF3, MTMR10, CLPX, SIGLEC9, MMP26, AP1G1, TEX50, CDC37L1, ZNF580, RNF6, OSBPL11, CENPO, KIF20B, MED26, ZNF622, MACO1, ZNF282, MAPK6, EPC2, MRPS18C, RANBP6, EXOC8, MCEE, SAXO2, MTPN,
GCLM, PTPRN, CECR2, SEC16A, ASAP1, ZNF668, ZBED8L, MAP4K5, CUEDC1, STAM, SEC24B, FSBP, NAP1L2, GTF3C1, MBD1, SRD5A2, SERPINE3, CHMP1B, SUPT5H, MLLT11, RSPH6A, ATG2A, ZNF791, CLOCK, OTUD4,
BRIP1, APPBP2, CHTOP, TSC22D2, HCFC1, RAB18, DRC1, SLC4A1AP, DENND4A, WASF2, A4GALT, PRDM10, ZNF222, CEP350, IFI16, RENBP, NFXL1, NOL6, PTGR1, RBM19, PPP3CC, ANKRD18B, THAP5, LRCH3, ARL14EP,
ANKRD50, UBE4B, CXCL8, SHOC2, VEGFD, SCGB3A1, NOCT, AANAT, LPIN2, TMEM81, EIF2AK3, CEP290, UBE2H, WDR44, GCFC2, TM2D3, AMN1, TAF3, R3HCC1L, PSMD7, FOSL1, MYT1, DSG4, NKIRAS1, COG1,
KIF21A, RSRC2, ZGPAT, SLC66A1, MEF2D, TDP2, DCAF15, ZFC3H1, HIPK1, SHOX2, GABARAPL1, KDM5C, ZNF292, TSPAN1, ZBTB41, AKAP9, CCL26, SNRNP48, AMPD2, RHBDD3, LARP4, CTTN, GOLPH3L, RNF38, AFTPH,
SLC38A1, ZEB2, HTATIP2, RNMT, LRRC37B, FAM13B, CSRNP2, CCDC88A, TRIM39, SIRPB1, IGFN1, NAA30, CLN8, MEPCE, HBG1, LRP1B, APOL2, VPS4B, SPTY2D1, ATXN7L2, CHORDC1, ZNF778, ZNF441, PELI1, SPATS2,
GPR152, ASF1A, RAX, COQ10B, ATP6V1B2, DNAJC25, FAF2, GPATCH1, TUT7, TRAF6, TCF24, PPP4R2, ZCCHC4, EDRF1, MCOLN1, CCDC82, UBALD1, CLIP1, EGF, PPP3R1, ZNF805, FBN2, ZNF701, RNF103, WIPF2,
DRD5, INTS8, ANKLE2, HDIP1, PLB1, KIF3B, CLIC2, IKBKG, TM4SF19, RNPC3, DENND5A, ANKRD12, MAFG, ITPKC, SERTAD2, VPS45, GAD2, TRPV3, UBALD2, TOB1, MTMR7, ARMCX3, POU2F1, UPP1, VCP,
SERPINI1, VSIG10L, FILIP1, ANKRD65, CDC26, ZC3H11A, ZC3HC1, CEP44, MED10, SF3B1, SESN3, KLHL28, TSPYL2, CA13, TASOR2, ZNF121, SERPINE1, ETNK1, ATP13A3, DAGLB, SELENOI, LRRIQ1, NRBP1, SLC10A1, BACH2,
PRELID3A, DIPK2A, TRIP4, XIAP, LRRC8A, CCDC97, IPMK, ITPRID2, SBK3, MED13, LRRC8E, DIS3, NCAPG, CAMSAP2, GPR75-ASB3, BEX3, RABGAP1, SEC23IP, FOXA1, ASPH, ZNF707, ZNF800, NELFA, MTHFD2L, WDR47,
TLK2, TUFT1, SLC41A2, CTNNAL1, PHF21A, GCNT2, ATP6V1D, TFDP2, TERF2, SCRN1, IKZF4, AFDN, PSMC6, ELL2, CTDSPL2, PHTF1, INTS12, WNK1, KLHL11, ERP27, PEX13, HIF1A, ARPP19, RBPMS2, CYP4F3,
TVP23B, CLU, VCPIP1, JMJD1C, AMBP, DAPK3, OSGIN1, SEMA3E, EFCAB6, MLPH, ARRDC4, RAB12, WDCP, SLC5A11, ZCCHC2, GON4L, C19orf44, CDK11B, TRIP12, METTL16, BDP1, USP12, IRAK2, SOD1, IL6ST,
SQSTM1, GRIN2D, MCPH1, DHDDS, DUSP5, SLC36A4, MAU2, SUGT1, UHMK1, ZNF267, HELB, METAP1, MIA3, CXXC1, BNIP1, DNAI1, ZSWIM1, PSME4, TMEM245, UBN2, FAM91A1, PTAR1, SCPEP1, KBTBD8, DNAJB2,
PRDM4, KIZ, EWSR1, TOP1, NFKB1, CXCL3, ZC3H6, H2BC13, USP53, LMTK2, GPATCH3, SOCS5, MAPK13, ACBD3, RAB9A, ABHD5, CFHR1, UFD1, ZNF417, RARB, ALKBH6, C1orf116, FAM193A, BRPF3, USP47,
ZNF384, KIN, SPTAN1, PSMD1, RELL2, CLTC, STX1A, RC3H2, IPO13, CHPF2, ALDH3B2, XRN1, SMURF1, TFPI, KCTD9, OR4P4, BCDIN3D, POMZP3, NEDD4L, SGCA, TUBA4A, METTL22, AKNAD1, FBXO8, FILIP1L,
ZNF426, CRY1, TSLIG1, ZNF235, NAMPT, ZSCAN26, SLCO2B1, ZNF705D, UBR1, DPEP2NB, ZKSCAN3, USP11, VWC2L, TP53BP2, TMEM39A, YWHAG, CLEC1B, BRCA2, CREB5, ZNF280B, BRF2, FTH1, TOR1AIP2, KRT10, TBK1,
KLHL15, OCRL, PPM1D, ZNF254, ANKRD34A, FZD7, RIOK2, ZKSCAN2, MRTFA, COBLL1, RNF40, UBR5, CBLL1, ZNF644, PSMC1, KAT7, DNTTIP2, HMGCS1, LONRF3, LTN1, ABCC2, TMEM116, DST, ZNF398, GIGYF2,
ACIN1, MAP7D1, GOLGB1, RBAK-RBAKDN, NBEAL1, AKAP8, RAB5A, PSMB2, ADCY10, SYNJ1, ZC3H3, CFAP141, TMTC3, BCAR3, GPATCH8, SPACA6, PMM2, PHRF1, AKR1C3, BLTP3B, ZNF845, SHISA4, GOLGA2, TNRC6A, TUBB2A,
ENPP6, MORC3, SLC26A11, CHUK, MYBPHL, DPF2, SLC30A7, SLC25A44, NUP58, IPPK, MARCHF7, RBM11, TRPS1, MAP3K14, BANP, AKAP10, LNX1, RB1CC1, GTF2E2, ASXL2, ATP1B4, THAP1, RNF10, HTRA3, SMNDC1,
LRRIQ4, TREX1, SCFD1, CYB5D1, GMFB, INTS6, NXPE3, ARCN1, ZFPM1, ZNF106, FIZ1, NABP1, KLHL21, PPP4R3A, TRMT1L, TNRC6B, PSMD3, IGLON5, CHD9, NUP153, GPR55, BCL6, NF1, H2BC21, MTRF1L,
RAB8B, PRRT3, ZNF823, ANKRD10, LASP1, EXOC5, TNFAIP6, SUPT6H, PSMC5, PPP1R12B, SRXN1, AHI1, BSCL2, VAMP1, MAST2, C19orf73, ZNF175, GREB1, PPP2R2D, CWF19L2, AP1M2, S100A10, ZNF112, ARMCX5, GNAL,
ZFPM2, CCDC186, LENG1, USP34, AKR1B10, HMCN1, ABCB11, TSLIG3A, LIN37, ZNF281, MADD, TAOK1, ECM1, CLSTN1, PIP5K1A, PELO, FIP1L1, RELA, STX3, BAG2, FKBP14, ABL2, ZBTB38, MITD1, NFX1,
FBXL13, ZNF474, TMEM80, ADRM1, ATAT1, RBM15, KCNAB1, HEXIM2, ATG14, ZSCAN22, ZMYM5, SLC7A6OS, KIAA0825, TRIM55, MED23, FGD6, MEIOC, FAM241B, HIPK3, RBM20, LRIF1, TRIM23, ETF1, FAM110A, MPP2,
RRP12, CAB39L, ZNF567, PCOLCE2, ITGAL, ARFIP2, MOB4, AFF4, LMNA, NRDC, ZNF529, EID3, NSRP1, GLI3, LGR5, GABRQ, TXNRD1, IDE, MMP19, TRIO, MSL2, NUMBL, RO60, PSMD11, AAK1,
PPP2R5B, PHF8, RNASEH1, YAE1, ARFGEF2, GABPA, ZDHHC20, ADAM17, BAK1, OSER1, GPR15, BRAF, BCAN, ZNF225, OSBP, EIF1B, CYP4F8, FOXD4L6, DHX16, ARIH1, CDR2L, TOM1, CEP85, OR10Z1, GUCA1B,
RAD23B, MAP1S, PSMB7, ATXN1L, ZBTB35, SUCO, HBZ, BAG5, BNIP3, AKR1B1, TUT4, RBSN, KCMF1, C3orf38, KDM6A, ZNF280C, CCSER1, MAP4K2, WDR62, SGSM3, GCC1, METTL15, VPS37A, CRISP2, GPANK1,
ZRANB2, PSMC4, CLIP4, RBM26, RAB14, F13B, CLDN4, YAF2, KCNK2, ZNF592, CXCL2, TMEM255A, H4C15, DOHH, PELP1, ZNF615, LNP1, SERINC1, GOLGA8B, DDX27, KPNA1, TSSK6, SHLD3, GPKOW, SYNJ2,
ELL, VEZF1, ZNF721, MAFK, UBAP1, HPS5, PARP2, FAM219A, LZTS3, IRGQ, PCDHB16, TRIP11, GOLGA4, CUL4B, SHC1, CHD3, RANBP10, ARF4, GOSR1, PHTF2, TBC1D17, MRC1, SSMEM1, ZNF460, HPSE2,
ZFYVE26, TNFRSF12A, VMP1, ZNF143, YTHDF3, PAEP, NAA25, TBC1D22B, XPA, LAMC1, ADAMTS4, SF3A1, HROB, TBC1D15, HBE1, TLR6, RBM22, TAF13, ARID4A, HELZ, TATDN1, FXR2, UNKL, HNRNPH2, ZFX,
TRIB1, SOCS4, SLC12A6, RANBP9, ODR4, ZSCAN12, MYNN, RSPH9, AQP6, BTN2A1, MAP3K2, CFAP276, DHX29, FBXO38, ZNF680, TET3, CASTOR2, ENO3, FRY, HUS1, ESF1, FRS2, REEP1, HDAC4, ZMPSTE24,
MORN3, ADGRF4, ELK4, PSMD4, SH3GL1, ZNF621, KIAA0319, FBRS, RNASEL, JUN, RXRB, BCLAF1, FTL, TEX14, F2RL2, RDH12, CCDC174, CCT8L2, ETV1, PPME1, TWF1, SAP30BP, LINS1, CA8, WBP4,
KPNA6, RIMOC1, RFFL, CCDC13, NUMB, ZNF487, TFE3, ETV3, PPP1R15A, SLC25A51, ARMCX1, ZNF142, IZUMO1, MTMR9, CFAP251, GPATCH2, UBXN4, HIF1AN, ATAD2B, CLCN3, LCOR, PCMTD1, CARD6, DNAJC13, RNF169,
DGKG, LIPH, MTMR3, ATOSB, NUFIP2, MYBPC1, APBA3, BTLA, CGRRF1, FHIP2A, COL12A1, DUSP28, KLC3, BROX, KDM2A, CTR9, ZMAT2, ALKBH1, AEBP2, PI4KB, RNF19B, RASIP1, SETD1B, CDKN2AIP, MAML1,
C1orf216, C6orf89, CIMAP1A, SLC5A10, SDCBP, LYSMD3

Down-regulated or lower (1394):
ABCA3, ABCB10, ABCC10, ABHD2, ABL1, ACAA1, ACACA, ACACB, ACAD10, ACAD9, ACADSB, ACBD4, ACBD7, ACD, ACLY, ACP3, ACP5, ACSF2, ACSF3, ACSM1, ACTN1, ACTR1B, ADA, ADAM15, ADAM22,
ADAM8, ADAMTS14, ADAMTSL4, ADCK2, ADCK5, ADCY6, ADCY8, ADGRA2, ADGRB2, ADGRB3, ADGRE1, ADGRE2, ADISSP, ADSS1, AEBP1, AFF3, AGPAT2, AGPAT3, AGRN, AHCYL2, AIF1L, AIG1, AK7, AKAP1, AKAP5,
AKAP7, AKT1, AKT2, ALDH16A1, ALDH1A2, ALDH1B1, ALDH4A1, ALDH5A1, ALDH6A1, AMHR2, AMIGO1, AMOTL1, ANKMY1, ANKRD27, ANKRD34C, ANKRD36, ANKRD36B, ANKRD63, ANKRD9, ANKS6, ANP32B, ANPEP, ANTKMT, ANTXR1, ANXA6,
AP2A1, APBA2, APEH, APEX1, APH1B, APLNR, APLP1, APOE, ARHGAP20, ARHGAP22, ARHGAP39, ARHGAP4, ARHGAP45, ARHGAP8, ARHGEF16, ARHGEF2, ARHGEF39, ARL6IP6, ARVCF, ASB1, ASB13, ASIC1, ASIC4, ASMTL, ASPHD2,
ASPNAT, ATF5, ATP13A2, ATP2A2, ATP2A3, ATP5F1D, ATP6V1C2, ATP7B, ATPSCKMT, B3GALT6, B4GALNT4, BAHCC1, BAIAP2L1, BAIAP3, BBC3, BBLN, BBS2, BCAM, BCL2L11, BCL7A, BCR, BEND3, BEX2, BLTP2, BMX,
BOK, BOP1, BPHL, BRD3, BRD3OS, BRI3BP, BRME1, BSG, BTBD1, BTBD2, BTF3L4, BTG1, C10orf105, C10orf71, C11orf21, C17orf113, C1orf159, C1QL4, C20orf96, C2CD5, C2orf81, C3orf18, C4orf46, C5, CA12,
CABIN1, CALCA, CALM3, CALML4, CALR, CAMK2N1, CAMKK2, CAMKV, CAMSAP3, CARD10, CARD9, CARMIL2, CARS2, CASKIN1, CASKIN2, CAVIN1, CBFA2T3, CBFB, CBX2, CC2D2A, CCDC102A, CCDC116, CCDC144A, CCDC171, CCDC85B,
CCDC85C, CCND1, CCNF, CCNI, CCNO, CD163L1, CD164, CD24, CD300A, CD320, CD37, CD47, CD69, CD82, CD83, CD96, CD99L2, CDC42BPG, CDCP1, CDK9, CDNF, CDT1, CELSR2, CEP131, CEP164,
CEP192, CEP83, CERCAM, CERK, CERS4, CES2, CES3, CFAP157, CFAP161, CFAP418, CFI, CFLAR, CHCHD10, CHCHD6, CHCHD7, CHID1, CHMP4C, CHRNA5, CHST12, CHST14, CHST2, CHST3, CISD3, CISH, CITED1,
CKB, CLCNKB, CLDN7, CLIP2, CLN6, CLPTM1L, CLSTN3, CLTCL1, CMTM3, CMTM4, CNKSR3, CNN2, CNNM3, COBL, COL15A1, COL18A1, COL4A5, COL9A2, COLGALT1, COMMD6, COMTD1, COPG2, COQ10A, COQ7, CORO1B,
CORO2A, CORO7-PAM16, CPNE2, CPSF1, CRACR2B, CRAT, CRB2, CRELD2, CRTAP, CRYBG2, CRYL1, CS, CSK, CSNK1G2, CSRP1, CT45A10, CTDSP1, CTNNA1, CTNNBIP1, CTSH, CTSS, CTXN1, CUL9, CUX1, CYB5R5,
CYBA, CYFIP2, CYP2R1, CYP2S1, CYP4V2, DAAM2, DAPK2, DBN1, DBNDD1, DBNDD2, DCAF11, DCAF5, DCBLD1, DCBLD2, DCHS1, DEAF1, DECR2, DEGS2, DELE1, DENND11, DENND6B, DEPDC4, DERL3, DEUP1, DFFA,
DGAT1, DGAT2, DGKA, DGKQ, DGLUCY, DHCR24, DHH, DHODH, DHX9, DIPK1B, DIRAS3, DLG1, DLK1, DLX1, DNAH1, DNAH9, DNAJB11, DNAJC10, DNAJC12, DNAJC22, DNAJC5, DNM1, DNMT3A, DOC2A, DOCK8,
DOK4, DOP1B, DPF3, DPH6, DPP7, DSG2, DTWD2, DUSP9, E2F2, EBPL, EDARADD, EEF1A2, EEF1AKMT1, EEF2, EFHD1, EGFL7, EHBP1L1, EIF3C, EIF4B, EIF4EBP2, ELAPOR2, ELAVL1, ELOVL5, ELOVL7, EMC10,
EMID1, EML3, EMP2, ENDOG, ENG, ENGASE, ENOSF1, ENTHD1, ENTPD2, EPOR, EPPK1, EPS8L2, EPX, ERAP1, ERBB2, ERBB3, ERCC2, ERFE, ERGIC1, ERICH2, ERO1B, ESPL1, ESPN, ESRRA, ESYT1,
ETS1, ETV4, EVC, EVL, EXOC3L2, F2RL3, F8, FAAP100, FADS2, FAM107B, FAM171A2, FAM178B, FAM187B, FAM234A, FAM86B1, FAM89A, FAM9B, FANCA, FANCI, FAR2, FBF1, FBRSL1, FBXL16, FBXL17, FBXO2,
FBXO25, FBXO41, FBXO44, FCHSD2, FDXR, FGFR3, FKBP10, FLYWCH2, FN3K, FNDC10, FOLR2, FOXD2, FOXH1, FOXP1, FOXP4, FOXRED2, FTCDNL1, FUT2, FUT4, FUT8, FXYD5, FZD4, GABBR2, GAD1, GALC,
GALM, GALNT10, GALNT2, GAMT, GAREM2, GATA2, GATA5, GATD3, GBGT1, GCAT, GCH1, GCSH, GDF11, GDF2, GDPGP1, GFI1, GGACT, GGCT, GGT7, GHDC, GINS4, GIPC3, GLB1L2, GLIPR2, GLIS2,
GLUL, GM2A, GMDS, GMPR, GNAO1, GNG5B, GOLGA8F, GOLIM4, GOLT1A, GP1BB, GPD1L, GPHN, GPR153, GPR160, GPR32, GPR68, GPRIN1, GPSM1, GPX4, GRAMD1A, GRAMD4, GRID2, GRIK1, GRIK5, GRIN3B,
GRK3, GRK4, GRN, GSDME, GTF2I, GTF2IRD1, GTPBP6, GYG2, H1-10, H2BW1, H3-3B, H3Y2, H4C15, HAPLN2, HDAC6, HDAC7, HECA, HECW2, HEPACAM2, HES4, HES6, HEXD, HGH1, HHEX, HID1,
HIP1, HIP1R, HIVEP3, HKDC1, HLA-DRA, HLA-F, HLCS, HLF, HMG20B, HMGB2, HMGB3, HMGN1, HMGN2, HMX3, HNRNPA0, HNRNPA1, HNRNPA1L3, HNRNPA2B1, HNRNPA3, HNRNPF, HOMER3, HOMEZ, HOOK2, HOXB8, HPDL,
HPN, HPS4, HS3ST3B1, HSD11B2, HSH2D, HSP90B1, HSPA12B, HSPA6, HSPB2, HSPD1, HSPG2, HTR1F, HYOU1, ICA1, ICAM4, ICAM5, ID1, IDH3G, IFITM1, IFITM2, IFITM3, IFT140, IFT27, IGF2BP2, IGFBP4,
IGSF3, IL16, IL17D, IL20RB, IL23A, IL2RB, IL33R, IL4R, INAFM1, INF2, ING5, INHA, INKA1, INSR, INSRR, IPO4, IPO8, IRAK4, IRX5, IRX6, ISOC2, ISYNA1, ITGA2B, ITGAM, ITIH5,
ITPK1, ITPKA, ITPR3, JAG2, JRK, JUP, KANK2, KAZN, KCNG1, KCNH2, KCNH8, KCNJ11, KCNN1, KCNN4, KCNQ4, KCNQ5, KCTD15, KDF1, KHK, KIF26B, KIF7, KIFC3, KISS1R, KIT, KL,
KLF1, KLF13, KLHDC4, KLHDC7B, KLHL29, KLHL32, KLHL36, KLHL6, KLK13, KMT5A, KNOP1, KREMEN1, KREMEN2, KRT2, KRT73, KRT77, L1CAM, LAMA5, LAMP3, LAP3, LAPTM5, LARGE2, LCP2, LDHB, LDHD,
LDLRAD3, LEF1, LEPROT, LETMD1, LGALS3BP, LHPP, LHX6, LIAS, LILRA2, LINGO1, LMF1, LMNB1, LMNB2, LOC102724560, LONP1, LOXL4, LPL, LRBA, LRCH2, LRFN4, LRIG1, LRP5, LRPPRC, LRRC20, LRRC25,
LRRC45, LRRC56, LRRC61, LRRC75B, LSR, LTBP4, LTF, LY6E, LYL1, LYPD4, LYRM9, LYZ, LZTS1, MACROD1, MAGT1, MAML3, MAN1B1, MANBA, MANF, MAP4K4, MAPK11, MAPKAPK3, MARCHF9, MARCKS, MARK4,
MARS2, MARVELD1, MATK, MAZ, MCCC2, MCEMP1, MCIDAS, MCRIP2, MDK, MED16, MEF2B, MEF2C, MEGF6, MEGF8, MEIS3, MELTF, METRN, METRNL, MEX3B, MFGE8, MFSD12, MIB2, MICAL1, MICAL2, MICOS10-NBL1,
MIEF2, MINPP1, MKNK1, MKNK2, MLC1, MLLT6, MLXIPL, MMACHC, MMP1, MMP11, MMP15, MMP17, MNS1, MNX1, MOB3B, MOCOS, MOV10, MPHOSPH9, MPND, MPP3, MPRIP, MROH1, MRPS25, MS4A2, MS4A3,
MS4A4A, MS4A6A, MSANTD3-TMEFF1, MSH5, MST1R, MSTO1, MTA1, MTCL2, MTERF2, MTHFD1, MTHFR, MTMR4, MTR, MUC15, MUC3B, MUS81, MUTYH, MXD3, MYADM, MYB, MYBBP1A, MYCL, MYH15, MYO16, MYO1D,
MYO1E, MYO3B, MYO5B, MYOM2, MYRF, N4BP3, NAA40, NAAA, NACC2, NADK2, NADSYN1, NASP, NAV1, NAV2, NCALD, NCAPD2, NCAPD3, NCBP1, NCKIPSD, NCOA3, NCOA5, NCR3LG1, NDST2, NDUFA10, NDUFC2-KCTD14,
NEBL, NEIL2, NEK3, NEMP1, NEXN, NFE2L3, NHERF1, NHERF2, NIN, NIPSNAP1, NKD2, NLRP4, NME4, NMU, NOA1, NOD1, NOLC1, NONO, NOP9, NOTUM, NPDC1, NPHS1, NPM1, NPM2, NPTXR,
NRM, NRTN, NSMF, NT5M, NTRK1, NUDT14, NUDT4, NUDT7, NUDT8, NUP210, NUP62CL, NXPH3, NXPH4, NYNRIN, OAF, OAS3, OBSCN, OBSL1, ODF2, OGDHL, ONECUT2, OOSP2, OPRL1, OR2AT4, ORAI3,
OSBP2, OSBPL5, P2RX1, P2RX4, P2RX5, P2RX7, P2RY8, P3H4, P4HB, PABPC1, PABPC4, PACC1, PACS2, PACSIN1, PAGE4, PALM, PALS2, PAQR4, PAQR8, PARP10, PARVB, PATZ1, PAX6, PBX4, PBXIP1,
PCBP2, PCBP4, PCDHGB1, PCLAF, PCNX4, PCOLCE, PCSK9, PCYOX1L, PCYT2, PDE11A, PDF, PDGFA, PDHA1, PDIA3, PDIA4, PDIA6, PECAM1, PEDS1-UBE2V1, PEMT, PET117, PEX7, PFAS, PGAP2, PGAP3, PGAP4,
PGM2, PGPEP1, PHETA1, PHF2, PHKA2, PIEZO1, PIGO, PIK3AP1, PIK3C2B, PIK3CB, PIK3R2, PIKFYVE, PITPNC1, PITPNM1, PITRM1, PKP2, PLA2G2C, PLAU, PLCB2, PLCD1, PLCG2, PLEKHA5, PLEKHB1, PLEKHG4, PLEKHH1,
PLOD1, PLP2, PLPP7, PLPPR3, PLSCR1, PLTP, PLXNA1, PLXNB1, PLXNB2, PMS1, PNMA6A, PNPO, PODXL2, POGLUT1, POLA1, POLD1, POLR1E, PPARA, PPARGC1B, PPFIA4, PPIC, PPIL6, PPM1M, PPP1CC, PPP1R14C,
PPP1R26, PPP1R9B, PPP2R3B, PRICKLE1, PRKAG2, PRKAR1B, PRKCSH, PRKCZ, PRKD1, PRKX, PRNP, PROB1, PRR11, PRR3, PRR36, PRSS16, PRSS57, PRTN3, PRUNE2, PRXL2B, PSD4, PSIP1, PSME1, PTGDS, PTGES2,
PTGFRN, PTGR2, PTK7, PTMA, PTP4A3, PTPMT1, PTPN22, PTPRB, PTPRS, PTPRU, PTRH1, PWP2, PWWP3A, PYCARD, PYCR2, PYDC1, PYGL, QARS1, QSOX2, RAB11FIP3, RAB11FIP4, RAB15, RAB24, RAB26, RAB4A,
RAB6D, RABL2B, RAD51D, RAD54L, RAD9A, RALGAPA2, RALGPS2, RASAL3, RASGRP1, RASGRP2, RASSF4, RAVER2, RBCK1, RBM38, RBMS2, RBMX, RBP5, RCAN1, RCC2, RCSD1, RECQL4, REEP2, REEP6, RELN, RESF1,
RFC5, RGL3, RGS10, RGS14, RGS19, RGS3, RHBDF2, RHOT2, RHPN1, RILPL2, RIMS3, RIPOR3, RLBP1, RNASEH1, RNF103-CHMP3, ROGDI, RPIA, RPL12, RPL22, RPL26, RPL28, RPS2, RPS24, RPS25, RPUSD1,
RRM2, RRS1, RTKN2, RTL8A, RUNX2, RWDD2B, S1PR5, SACK1H, SAGE1, SAMD10, SAPCD2, SCARF2, SCG3, SCLT1, SCLY, SCN1B, SCRN2, SCX, SDC1, SEC14L3, SELENON, SELPLG, SEMA3F, SEMA4B, SEMA4C,
SEMA6B, SEMA7A, SEPHS2, SEPTIN5, SEPTIN8, SERBP1, SERPINB1, SERPINB6, SERPINB9, SERPINC1, SERPINH1, SET, SETD6, SETMAR, SETX, SEZ6L2, SFI1, SFXN2, SFXN3, SGCG, SGSM2, SH2B3, SH2D3A, SH2D7, SH3PXD2A,
SHC2, SHFL, SIAE, SIGIRR, SIGLEC12, SIGLEC14, SIGLEC5, SIGLEC6, SIGMAR1, SIMC1, SIN3A, SIPA1L2, SIRT5, SKI, SLAIN1, SLAMF6, SLC12A7, SLC12A9, SLC18A2, SLC18B1, SLC19A1, SLC22A15, SLC22A31, SLC24A1, SLC25A1,
SLC25A10, SLC25A23, SLC25A29, SLC25A3, SLC25A42, SLC25A5, SLC25A6, SLC26A1, SLC27A3, SLC29A2, SLC29A4, SLC2A11, SLC2A8, SLC30A3, SLC34A3, SLC35E2B, SLC35F6, SLC37A4, SLC38A10, SLC39A11, SLC39A4, SLC44A2, SLC4A11, SLC5A6, SLC68A1,
SLC75A1, SLC8B1, SLCO4A1, SLTM, SMAGP, SMARCB1, SMARCD3, SMIM1, SMIM38, SNAI3, SNN, SNX20, SOCS2, SOD2, SORBS3, SOX12, SOX18, SOX21, SPAG4, SPATA20, SPATC1L, SPIDR, SPIN4, SPNS1, SPPL2B,
SPRN, SPRR2D, SPTB, SPTBN2, SRD5A1, SREBF1, SSBP4, SSC4D, SSRP1, ST3GAL1, ST3GAL3, ST6GAL1, ST8SIA6, STAP1, STARD4, STARD5, STAT3, STAT5A, STAT5B, STEAP3, STIM1, STING1, STK10, STK25, STK32B,
STK39, STMN1, STMN3, STOX1, STX2, SUFU, SUMF1, SUN2, SUSD4, SVOP, SYK, SYNE3, SYNGR3, SYT10, SYTL1, TACC3, TAF15, TAFA2, TARBP1, TBC1D1, TBC1D10C, TBC1D24, TBC1D2B, TBC1D8, TBCD,
TBX15, TBXA2R, TC2N, TCAF1, TCEA2, TCF15, TCF7, TCF7L1, TCN1, TCP11L1, TDRD9, TEAD4, TEDC1, TEKTIP1, TELO2, TERT, TESC, TESMIN, TEX15, TFAP4, TFDP1, TFR2, TFRC, TGM2, TGOLN2,
THEM6, THEMIS2, THG1L, THOP1, THRA, THUMPD1, TIPE1, TJP3, TK2, TKFC, TLCD2, TLCD5, TLE2, TLN2, TM7SF2, TMC5, TMC6, TMC8, TMCC2, TMCO4, TMCO6, TMEM120B, TMEM132A, TMEM150A, TMEM160,
TMEM185B, TMEM201, TMEM221, TMEM238, TMEM250, TMEM37, TMEM38A, TMEM50B, TMEM52, TMEM54, TMEM74B, TMEM86B, TMEM8B, TMEM97, TMOD1, TMPPE, TMPRSS4, TMT1B, TNFAIP3, TNFRSF13C, TNFRSF1B, TNFRSF8, TNRC18, TNS4, TOM1L1,
TOMM20, TONSL, TOP1MT, TOP2A, TP73, TPBGL, TPCN1, TPM1, TPST2, TRABD, TRAF3, TRAF5, TRAF7, TRANK1, TRAPPC12, TRAPPC6A, TRIM14, TRIM45, TRIM65, TRIM7, TRIOBP, TRPT1, TRPV6, TSEN2, TSEN54,
TSLP, TSPAN18, TSPAN32, TSPAN4, TSTD1, TTC12, TTC39B, TTF2, TTLL12, TTYH2, TTYH3, TUBA8, TUBB, TUBB4A, TUBGCP2, TXNDC12, TXNDC16, TXNRD3, UBA7, UBXN10, UGGT1, UGGT2, UHRF1, UNC13A, UNC13D,
UNC5B, UNC93B1, UNK, USB1, USH1G, USP48, VAV1, VAV2, VDAC1, VEGFB, VGLL4, VHL, VPS13D, VPS36, VSIG10, VSIR, VWA1, VWDE, WBP1, WDR11, WDR31, WDR35, WDR4, WDR91, WIPF3,
WIPI1, WNT10B, WSCD2, WT1, WWC3, WWOX, XPC, XPO5, YPEL1, ZAP70, ZBED1, ZBTB12, ZBTB46, ZDHHC12, ZDHHC19, ZDHHC23, ZDHHC8, ZFP90, ZFP92, ZFYVE21, ZFYVE28, ZHX3, ZIC2, ZNF132, ZNF195,
ZNF277, ZNF324B, ZNF331, ZNF33B, ZNF358, ZNF367, ZNF395, ZNF467, ZNF503, ZNF554, ZNF595, ZNF648, ZNF664, ZNF709, ZNF711, ZNF738, ZNF780B, ZNF837, ZNF883
